Set: cefalexin-5250
Species: Homo sapiens
Database: Harmonizome dataset CMAP Signatures of Differentially Expressed Genes for Small Molecules
Set type: small molecule perturbation
Association: gene-small molecule associations by differential expression of gene following small molecule perturbation
Measurement: gene expression by microarray

Increased expression (99):
- AHNAK2 (AHNAK nucleoprotein 2)
- ANKLE2 (ankyrin repeat and LEM domain containing 2)
- APOBEC2 (apolipoprotein B mRNA editing enzyme catalytic subunit 2)
- APOC4 (apolipoprotein C4)
- ARID3B (AT-rich interaction domain 3B)
- ATF7IP (activating transcription factor 7 interacting protein)
- BAIAP3 (BAI1 associated protein 3)
- BMP1 (bone morphogenetic protein 1)
- BST2 (bone marrow stromal cell antigen 2)
- C22orf46P (chromosome 22 open reading frame 46, pseudogene)
- CACNA1I (calcium voltage-gated channel subunit alpha1 I)
- CASP2 (caspase 2)
- CCNK (cyclin K)
- CD52 (CD52 molecule)
- CDH18 (cadherin 18)
- CDK19 (cyclin dependent kinase 19)
- CDKN2D (cyclin dependent kinase inhibitor 2D)
- CEMP1 (cementum protein 1)
- CFLAR (CASP8 and FADD like apoptosis regulator)
- DMXL2 (Dmx like 2)
- DOK4 (docking protein 4)
- DRC3 (dynein regulatory complex subunit 3)
- DST (dystonin)
- EFNB3 (ephrin B3)
- FAM182B (family with sequence similarity 182 member B)
- FBLN1 (fibulin 1)
- FBXO40 (F-box protein 40)
- FN1 (fibronectin 1)
- FOXG1 (forkhead box G1)
- GBP1 (guanylate binding protein 1)
- GLRA2 (glycine receptor alpha 2)
- GNRH1 (gonadotropin releasing hormone 1)
- GRM8 (glutamate metabotropic receptor 8)
- GRPR (gastrin releasing peptide receptor)
- GSTT4 (glutathione S-transferase theta 4)
- HAAO (3-hydroxyanthranilate 3,4-dioxygenase)
- HBS1L (HBS1 like translational GTPase)
- HKDC1 (hexokinase domain containing 1)
- HLA-DQB2 (major histocompatibility complex, class II, DQ beta 2)
- HNF4A (hepatocyte nuclear factor 4 alpha)
- HOXC4 (homeobox C4)
- IFI35 (interferon induced protein 35)
- IFI44 (interferon induced protein 44)
- IFI6 (interferon alpha inducible protein 6)
- IFIT1 (interferon induced protein with tetratricopeptide repeats 1)
- IFITM1 (interferon induced transmembrane protein 1)
- IRF9 (interferon regulatory factor 9)
- ITGA7 (integrin subunit alpha 7)
- KCNC1 (potassium voltage-gated channel subfamily C member 1)
- KCNK2 (potassium two pore domain channel subfamily K member 2)
- LILRA4 (leukocyte immunoglobulin like receptor A4)
- LRRC37A3 (leucine rich repeat containing 37 member A3)
- MALL (mal, T cell differentiation protein like)
- MAP3K13 (mitogen-activated protein kinase kinase kinase 13)
- MAP4K2 (mitogen-activated protein kinase kinase kinase kinase 2)
- MINDY2 (MINDY lysine 48 deubiquitinase 2)
- MINDY3 (MINDY lysine 48 deubiquitinase 3)
- MRPS12 (mitochondrial ribosomal protein S12)
- MX1 (MX dynamin like GTPase 1)
- MYO15B (myosin XVB)
- NCAPH2 (non-SMC condensin II complex subunit H2)
- NFKBIB (NFKB inhibitor beta)
- NFKBIL1 (NFKB inhibitor like 1)
- NHERF2 (NHERF family PDZ scaffold protein 2)
- NPC1 (NPC intracellular cholesterol transporter 1)
- OAS1 (2'-5'-oligoadenylate synthetase 1)
- P2RY4 (pyrimidinergic receptor P2Y4)
- PCDHGA3 (protocadherin gamma subfamily A, 3)
- PDPN (podoplanin)
- PER2 (period circadian regulator 2)
- PHF7 (PHD finger protein 7)
- PITPNM1 (phosphatidylinositol transfer protein membrane associated 1)
- PLCD1 (phospholipase C delta 1)
- PLXNB3 (plexin B3)
- PON3 (paraoxonase 3)
- PPP2R5B (protein phosphatase 2 regulatory subunit B'beta)
- PTPN1 (protein tyrosine phosphatase non-receptor type 1)
- RASA3 (RAS p21 protein activator 3)
- RER1 (retention in endoplasmic reticulum sorting receptor 1)
- RGS12 (regulator of G protein signaling 12)
- RPS4Y1 (ribosomal protein S4 Y-linked 1)
- RRP12 (ribosomal RNA processing 12 homolog)
- SHMT1 (serine hydroxymethyltransferase 1)
- SLC18A3 (solute carrier family 18 member A3)
- SSTR5 (somatostatin receptor 5)
- SULT4A1 (sulfotransferase family 4A member 1)
- SV2B (synaptic vesicle glycoprotein 2B)
- TAAR5 (trace amine associated receptor 5)
- TFAP2A (transcription factor AP-2 alpha)
- TFEB (transcription factor EB)
- TMEM144 (transmembrane protein 144)
- TMLHE (trimethyllysine hydroxylase, epsilon)
- TRPC5 (transient receptor potential cation channel subfamily C member 5)
- UBXN1 (UBX domain protein 1)
- UNC119 (unc-119 lipid binding chaperone)
- VN1R1 (vomeronasal 1 receptor 1)
- WIPF1 (WAS/WASL interacting protein family member 1)
- YPEL1 (yippee like 1)
- ZDHHC8BP (ZDHHC8B, pseudogene)

Decreased expression (97):
CRIP1, MACF1, FKBP10, RNF39, ZNF282, MAB21L4, CISH, COPZ2, FIP1L1, OR1D2, ABCA7, TMEM120B, PLEKHA2, MYO1F, VASH1, ZDHHC14, TAF15, CGA, RAC3, LHX6, SLC12A6, CYP1A1, RASSF2, PACSIN3, MTCP1,
PRSS53, GPX2, CAMK1, ZNF787, POMT2, EDEM1, ZFHX4, DGAT1, HLA-J, SIX1, AFF4, PIM2, ATP6V1G2, SAYSD1, ATP8B2, EVPL, SPINK4, LRRC61, PADI2, SLC25A21, ULBP2, ADGRE5, ZNF747, OR12D2, PTPRE,
CDK20, KLF2, VPS50, ARHGEF17, HS3ST3A1, BCAS1, KIAA0319L, DVL1, PRAF2, RAD54L2, LIME1, BHLHE41, PPP1R9A, CLBA1, VPS9D1, TOP6BL, NPM3, RPL10L, SOX12, CLCN6, GALT, KLC2, LOC100287590, FBXO31, MPP2,
TUBA3C, ODAD2, LINC03124, RNF146, PLEKHA6, DNMT3A, FBXL6, DUSP2, PLPPR1, NOS1AP, GNAZ, PDE6B, TRMT2A, TRIM36, DNAAF11, ATG16L1, SLC39A7, KCNF1, NFKBIE, CD82, FGL1, SLC25A22
